Organism: Homo sapiens
Source: Harmonizome dataset LINCS L1000 CMAP Signatures of Differentially Expressed Genes for Small Molecules
Set type: small molecule perturbation
Association: gene-small molecule associations by differential expression of gene following small molecule perturbation
Measurement: gene expression by L1000 assay

Increased expression (76):
- 1060P11.3
- AARS1 (alanyl-tRNA synthetase 1)
- ACKR3 (atypical chemokine receptor 3)
- ADAMDEC1 (ADAM like decysin 1)
- ADAMTS1 (ADAM metallopeptidase with thrombospondin type 1 motif 1)
- AGT (angiotensinogen)
- AHNAK2 (AHNAK nucleoprotein 2)
- AKT1 (AKT serine/threonine kinase 1)
- ALDH1A1 (aldehyde dehydrogenase 1 family member A1)
- AMIGO2 (adhesion molecule with Ig like domain 2)
- ANKRD10 (ankyrin repeat domain 10)
- APLP2 (amyloid beta precursor like protein 2)
- APOC1 (apolipoprotein C1)
- ASNS (asparagine synthetase (glutamine-hydrolyzing))
- CAPG (capping actin protein, gelsolin like)
- CCL18 (C-C motif chemokine ligand 18)
- CDK19 (cyclin dependent kinase 19)
- CFB (complement factor B)
- CLU (clusterin)
- CNR1 (cannabinoid receptor 1)
- COBL (cordon-bleu WH2 repeat protein)
- COL4A2 (collagen type IV alpha 2 chain)
- CPS1 (carbamoyl-phosphate synthase 1)
- CPVL (carboxypeptidase vitellogenic like)
- CST1 (cystatin SN)
- CST3 (cystatin C)
- CTSC (cathepsin C)
- DIO2 (iodothyronine deiodinase 2)
- DMBT1 (deleted in malignant brain tumors 1)
- DUSP1 (dual specificity phosphatase 1)
- DUSP22 (dual specificity phosphatase 22)
- DYNC1H1 (dynein cytoplasmic 1 heavy chain 1)
- EFNA1 (ephrin A1)
- EMP3 (epithelial membrane protein 3 (MAM blood group))
- HMGCS1 (3-hydroxy-3-methylglutaryl-CoA synthase 1)
- HMOX1 (heme oxygenase 1)
- HS2ST1 (heparan sulfate 2-O-sulfotransferase 1)
- HTATIP2 (HIV-1 Tat interactive protein 2)
- INSIG1 (insulin induced gene 1)
- JARID2 (jumonji and AT-rich interaction domain containing 2)
- KCTD5 (potassium channel tetramerization domain containing 5)
- KDM5D (lysine demethylase 5D)
- KIF5C (kinesin family member 5C)
- KRT18 (keratin 18)
- KRT7 (keratin 7)
- KRT8 (keratin 8)
- KYNU (kynureninase)
- MAP1B (microtubule associated protein 1B)
- MAP7 (microtubule associated protein 7)
- MERTK (MER proto-oncogene, tyrosine kinase)
- MMP12 (matrix metallopeptidase 12)
- MPP1 (MAGUK p55 scaffold protein 1)
- NPC2 (NPC intracellular cholesterol transporter 2)
- NUPR1 (nuclear protein 1, transcriptional regulator)
- PCK2 (phosphoenolpyruvate carboxykinase 2, mitochondrial)
- PLPP3 (phospholipid phosphatase 3)
- PPFIBP2 (PPFIB scaffold protein 2)
- PSAT1 (phosphoserine aminotransferase 1)
- RARRES1 (retinoic acid receptor responder 1)
- RHOBTB3 (Rho related BTB domain containing 3)
- RNF19B (ring finger protein 19B)
- RRP8 (ribosomal RNA processing 8)
- SEL1L3 (SEL1L family member 3)
- SLC39A8 (solute carrier family 39 member 8)
- SLC3A2 (solute carrier family 3 member 2)
- SLC7A11 (solute carrier family 7 member 11)
- SQSTM1 (sequestosome 1)
- TBX3 (T-box transcription factor 3)
- TCIM (transcriptional and immune response regulator)
- TFPI (tissue factor pathway inhibitor)
- TGIF1 (TGFB induced factor homeobox 1)
- TNC (tenascin C)
- TNFAIP2 (TNF alpha induced protein 2)
- TPP1 (tripeptidyl peptidase 1)
- TRBC1 (T cell receptor beta constant 1)
- TSC22D1 (TSC22 domain family member 1)

Decreased expression (57):
- ADD3 (adducin 3)
- ARMCX1 (armadillo repeat containing X-linked 1)
- ATP5PO (ATP synthase peripheral stalk subunit OSCP)
- C1orf54 (chromosome 1 open reading frame 54)
- CD200 (CD200 molecule)
- CD24 (CD24 molecule)
- CD74 (CD74 molecule)
- CDC42 (cell division cycle 42)
- CDC50B (cell division cycle 50 P4-ATPase accessory subunit B)
- CLC (Charcot-Leyden crystal galectin)
- CLEC11A (C-type lectin domain containing 11A)
- COL1A1 (collagen type I alpha 1 chain)
- CRISP3 (cysteine rich secretory protein 3)
- CTNND1 (catenin delta 1)
- CXCL12 (C-X-C motif chemokine ligand 12)
- CYP4B1 (cytochrome P450 family 4 subfamily B member 1)
- CYTL1 (cytokine like 1)
- DEFA4 (defensin alpha 4)
- DUSP6 (dual specificity phosphatase 6)
- ELANE (elastase, neutrophil expressed)
- ESR1 (estrogen receptor 1)
- FABP4 (fatty acid binding protein 4)
- FAP (fibroblast activation protein alpha)
- FIS1 (fission, mitochondrial 1)
- H1-2 (H1.2 linker histone, cluster member)
- HLA-DPA1 (major histocompatibility complex, class II, DP alpha 1)
- ITGA4 (integrin subunit alpha 4)
- ITGBL1 (integrin subunit beta like 1)
- LPAR6 (lysophosphatidic acid receptor 6)
- LRRC17 (leucine rich repeat containing 17)
- LYPD1 (LY6/PLAUR domain containing 1)
- MEIS2 (Meis homeobox 2)
- MFAP5 (microfibril associated protein 5)
- MMP9 (matrix metallopeptidase 9)
- MPO (myeloperoxidase)
- OLFML3 (olfactomedin like 3)
- PEG10 (paternally expressed 10)
- PFN2 (profilin 2)
- PKIA (cAMP-dependent protein kinase inhibitor alpha)
- PLBD1 (phospholipase B domain containing 1)
- PPP2R5E (protein phosphatase 2 regulatory subunit B'epsilon)
- PRTN3 (proteinase 3)
- RGCC (regulator of cell cycle)
- RRM2 (ribonucleotide reductase regulatory subunit M2)
- RRS1 (regulator of ribosome synthesis 1)
- S100A8 (S100 calcium binding protein A8)
- S100A9 (S100 calcium binding protein A9)
- SCGB2A1 (secretoglobin family 2A member 1)
- SLPI (secretory leukocyte peptidase inhibitor)
- SRGN (serglycin)
- SULF1 (sulfatase 1)
- TCF4 (transcription factor 4)
- TFPI2 (tissue factor pathway inhibitor 2)
- THBS1 (thrombospondin 1)
- TIMP3 (TIMP metallopeptidase inhibitor 3)
- TPM1 (tropomyosin 1)
- TWIST1 (twist family bHLH transcription factor 1)

Set: BRD-K70914287_-666_A375_6.0_h_10.0_um
